# Citiolone

Organism: Homo sapiens
Source: Enrichr library LINCS L1000 Chem Pert Consensus Sigs
Set type: genes differentially expressed after treatment with a drug or compound
Resource: https://maayanlab.cloud/sigcom-lincs/#/Download

Up-regulated or higher (245):
ABAT, ABCC3, ABHD11, ACAA2, ACKR1, ACTC1, ADAM22, ADGRL4, AIM2, AKR1B10, ALDH1A2, AMACR, ANXA2, ARHGEF3, ARPP19, ATP1A2, BCOR, BHMT2, BPHL, BPTF, BRD8, CALB1, CAMKK2, CANT1, CASP10,
CCDC47, CCL2, CCL5, CCNB1, CCNG2, CCR2, CD14, CD1E, CD38, CD3D, CD8A, CD93, CD96, CDA, CDC25B, CDC42EP4, CDH5, CDK5RAP3, CEACAM1, CEACAM5, CEACAM7, CERK, CETP, CKB, CLCA1,
CLIC2, CLIC3, CLU, CNOT4, CNR1, CRNN, CRYBG1, CSGALNACT1, CXCL5, CYB561, CYP1A1, CYP1B1, DAAM1, DDX3Y, DEFA5, DLD, DNASE1L3, DROSHA, DSTN, DUOX2, EDNRB, EFEMP1, EGR1, EIF1AY, EIF5B,
ENOPH1, EPB41L3, EPHA3, EPHB2, EPHX2, ETV1, FGFBP1, FGL2, FKBP11, FNDC3B, FZD5, GBP1, GBP2, GIMAP4, GIMAP6, GLI2, GPATCH8, GPX2, GRIA2, GSE1, GSTT1, GZMA, GZMB, GZMH, HEPH,
HGF, HILPDA, HLA-DQA1, HNMT, HSPA1A, ID3, IGFBP1, IGFBP4, IGFBP5, IL33, INSM1, ISOC1, ITGA7, JAG1, JPT1, KCNN2, KDM5D, KIAA0753, KIF20A, KYNU, L1CAM, LAMA4, LAMB1, LGALS4, LGR4,
LIPG, LMO3, LRRC32, LRRN3, MAT2A, MCAM, MCTP1, MED13, MGP, MMP12, MPPED2, MRPL19, MRPS7, NAMPT, NDUFA5, NES, NID1, NNAT, NNT, NOL11, NOTCH3, NRCAM, NRP1, NUP205, NUP85,
OLFM1, OLFM4, PALLD, PCK1, PCP4, PDE2A, PDE9A, PGGHG, PHLDA1, PIK3R4, PITX1, PLA2G2A, PLCB1, PLK1, PLPP3, PLVAP, PMEPA1, PODXL, POLG2, PRF1, PRKCA, PRR5, PTBP2, PTCH1, PTGER4,
PTGS2, PTPN2, PTPRD, PUS7, PWP1, RAMP3, RASIP1, RBPMS, RCBTB2, REG1A, REG1B, REG3A, RHOB, RHOBTB3, RPS4Y1, RTN4, RUNX1T1, S100A10, S1PR1, SALL1, SCN3A, SCO2, SCRN1, SELE, SERPINB1,
SETBP1, SH2D2A, SIRT3, SLC25A13, SLC26A4, SLC39A6, SMTN, SNRK, SNX1, SORBS1, SPEN, SPINK4, SSX1, SUV39H1, TAOK3, TAX1BP3, TBL1X, TCAF1, TENM1, TENM3, TFF1, TFF3, TGFBI, TGM2, TGM3,
THSD7A, TIE1, TIMP4, TLR4, TM4SF1, TMEM176B, TMEM35A, TMPRSS11E, TNFRSF1B, TNIP1, TSHR, TSPAN12, TSPAN7, TUBB2B, UPP1, VPS28, VWF, YWHAH, ZEB2, ZNF185

Down-regulated or lower (246):
MAOB, CD52, MUC16, EMX2, TNFAIP3, THBS2, ANPEP, CYP4B1, MS4A3, BCL2A1, MT1M, KRT7, KRT5, MSMB, PSMD8, EPCAM, MT1X, NINJ2, SLC44A4, ITPKB, GRAMD2B, CLDN10, CASK, RNASE1, CHI3L1,
CRAT, FGG, PEG3, PRKCZ, CAMP, BEX1, CXCL14, GSDME, TIMP2, HSPA8, TMEM45A, VIM, PTER, SQLE, CCN2, CEACAM8, CD82, SDC4, PDGFRA, PLLP, CTSH, TWIST1, LPAR1, ERCC1, COMT,
HOXC6, KCNS3, FADS1, WDTC1, BPI, RGS1, NTS, BAD, SERPINA5, ADIRF, HAL, PCK2, UGCG, S100P, DYNLT1, PTP4A1, NPC2, SEMA5A, WASHC4, SLC1A1, FGFR2, KCNE4, SERPINF1, SRPX, CD164,
AMPD3, BBOF1, PTX3, PDGFC, MYH10, POPDC3, CAPN3, ANXA4, MAGED1, UQCRFS1, HMGA1, ELF5, PRG2, FADS2, OXTR, NFKBIB, FOLR1, CFB, SLC39A8, SLC15A2, WFDC2, DRAM1, PLPP2, HSPA2, FAP,
P4HA1, SEMA3C, QDPR, MBP, STXBP2, CRISP3, STIP1, SFTPD, MOSPD1, OSBPL1A, LRRC23, GAS1, TMEM147, F2RL1, IRX5, EGFL6, PRDX6, MEIS1, PLIN3, TFAP2C, OSER1, ANOS1, MT1E, GRAMD1C, CD9,
MSLN, MT1F, ADGRG2, SLC35E3, SGK1, DNAJA3, POLR2I, CKS2, PRPS2, IL6ST, GULP1, SLC38A2, CCL20, PRNP, ZNF652, CYBRD1, ZW10, PLXNC1, PDGFRL, MDK, SNAP23, RRAGD, SGCB, DEFA4, AXL,
ALCAM, CLIC4, SLPI, FAM171A1, PCSK6, PDP1, C3, MNAT1, LAMP5, TCN1, GLTP, CLEC11A, ABCC4, PPIF, PADI2, CLIC5, DIPK1A, CYB5R2, EIF5A, FBN2, TFRC, ADGRG6, GPI, TSPYL5, SCGB1D2,
COX6B1, MFAP5, MICAL2, KLK7, CLC, ASRGL1, OAT, MT2A, CLGN, TACSTD2, KRT23, DDIT3, CTSK, PRKD3, PPP1R15A, RBP1, ACAT2, FXYD5, MT1G, MT1HL1, IDI1, PLEKHB1, NRIP3, SGCE, PTK7,
SNX3, MMP9, PLAC8, SNCA, PTPN3, BDNF, LAPTM4B, CHKA, NR2F6, ERGIC3, PPP3CA, MLF1, MFAP3L, TRAM1, ARG1, NNMT, LAPTM5, RASSF2, GPX4, DCN, CCDC92, IFI27, WASHC5, IRS2, NME5,
PDZD8, TTLL7, GPX1, HOXB2, ENPP1, ESRP1, LOX, UPK1B, MT1H, SCGB2A1, LTF, GLDC, FXYD3, QPCT, CA2, COL10A1, DDIT4, TESMIN, TSPAN1, FZD6, DLK1
